Organism: Homo sapiens
Source: Harmonizome dataset CMAP Signatures of Differentially Expressed Genes for Small Molecules
Set type: small molecule perturbation
Association: gene-small molecule associations by differential expression of gene following small molecule perturbation
Measurement: gene expression by microarray

Increased expression (98):
- PPARD (peroxisome proliferator activated receptor delta)
- SFTPB (surfactant protein B)
- DIMT1 (DIM1 rRNA methyltransferase and ribosome maturation factor)
- AURKA (aurora kinase A)
- SNAPC4 (small nuclear RNA activating complex polypeptide 4)
- ADORA1 (adenosine A1 receptor)
- BTRC (beta-transducin repeat containing E3 ubiquitin protein ligase)
- DTX2P1-UPK3BP1-PMS2P11 (DTX2P1-UPK3BP1-PMS2P11 readthrough, transcribed pseudogene)
- ELOVL5 (ELOVL fatty acid elongase 5)
- KATNB1 (katanin regulatory subunit B1)
- VASH2 (vasohibin 2)
- S100A8 (S100 calcium binding protein A8)
- EFNB3 (ephrin B3)
- CACNA1H (calcium voltage-gated channel subunit alpha1 H)
- ARL3 (ARF like GTPase 3)
- RERE (arginine-glutamic acid dipeptide repeats)
- MRM1 (mitochondrial rRNA methyltransferase 1)
- ENPEP (glutamyl aminopeptidase)
- CDC42EP2 (CDC42 effector protein 2)
- HOXC10 (homeobox C10)
- LOC390998
- ASTN2 (astrotactin 2)
- DZANK1 (double zinc ribbon and ankyrin repeat domains 1)
- KCNK15 (potassium two pore domain channel subfamily K member 15)
- DNM1 (dynamin 1)
- A1CF (APOBEC1 complementation factor)
- WDR25 (WD repeat domain 25)
- CDH10 (cadherin 10)
- SLC35C1 (solute carrier family 35 member C1)
- ZC3H7B (zinc finger CCCH-type containing 7B)
- ITPK1 (inositol-tetrakisphosphate 1-kinase)
- CACNA1A (calcium voltage-gated channel subunit alpha1 A)
- SPHK2 (sphingosine kinase 2)
- AQP3 (aquaporin 3 (Gill blood group))
- NUP62CL (nucleoporin 62 C-terminal like)
- RHPN1-AS1 (RHPN1 antisense RNA 1)
- IQCK (IQ motif containing K)
- KCNMB3 (potassium calcium-activated channel subfamily M regulatory beta subunit 3)
- ERCC2 (ERCC excision repair 2, TFIIH core complex helicase subunit)
- MALT1 (MALT1 paracaspase)
- TSC22D4 (TSC22 domain family member 4)
- FOXG1 (forkhead box G1)
- APOE (apolipoprotein E)
- TREX1 (three prime repair exonuclease 1)
- PPP1R14D (protein phosphatase 1 regulatory inhibitor subunit 14D)
- RIPOR1 (RHO family interacting cell polarization regulator 1)
- AGPAT2 (1-acylglycerol-3-phosphate O-acyltransferase 2)
- BTF3P12 (basic transcription factor 3 pseudogene 12)
- MVP (major vault protein)
- PDE1C (phosphodiesterase 1C)
- APOM (apolipoprotein M)
- CD44 (CD44 molecule (IN blood group))
- DTNA (dystrobrevin alpha)
- AGER (advanced glycosylation end-product specific receptor)
- NF2 (NF2, moesin-ezrin-radixin like (MERLIN) tumor suppressor)
- HBEGF (heparin binding EGF like growth factor)
- TNFRSF11A (TNF receptor superfamily member 11a)
- SIRT3 (sirtuin 3)
- PHF20 (PHD finger protein 20)
- GTF2A1 (general transcription factor IIA subunit 1)
- TRABD (TraB domain containing)
- PPM1F (protein phosphatase, Mg2+/Mn2+ dependent 1F)
- KLHL22 (kelch like family member 22)
- ARHGDIB (Rho GDP dissociation inhibitor beta)
- CHRNA9 (cholinergic receptor nicotinic alpha 9 subunit)
- GPRIN2 (G protein regulated inducer of neurite outgrowth 2)
- SFTPC (surfactant protein C)
- FADS3 (fatty acid desaturase 3)
- AFAP1 (actin filament associated protein 1)
- GABRA2 (gamma-aminobutyric acid type A receptor subunit alpha2)
- VCPIP1 (valosin containing protein interacting protein 1)
- ZBTB22 (zinc finger and BTB domain containing 22)
- ECE1 (endothelin converting enzyme 1)
- GSTM4 (glutathione S-transferase mu 4)
- PRDM12 (PR/SET domain 12)
- MDM4 (MDM4 regulator of p53)
- LAMP1 (lysosome associated membrane protein 1)
- PLXNB1 (plexin B1)
- SLC7A9 (solute carrier family 7 member 9)
- APBB3 (amyloid beta precursor protein binding family B member 3)
- ALDOB (aldolase, fructose-bisphosphate B)
- TRIP11 (thyroid hormone receptor interactor 11)
- DOK2 (docking protein 2)
- LINC03124 (long independently transcribed non-coding RNA 3124)
- GPC3 (glypican 3)
- KCTD2 (potassium channel tetramerization domain containing 2)
- PCNX1 (pecanex 1)
- PLXNB3 (plexin B3)
- GSTCD (glutathione S-transferase C-terminal domain containing)
- KCTD17 (potassium channel tetramerization domain containing 17)
- ERN1 (endoplasmic reticulum to nucleus signaling 1)
- POMT2 (protein O-mannosyltransferase 2)
- TRIM25 (tripartite motif containing 25)
- TTC9 (tetratricopeptide repeat domain 9)
- TAPBP (TAP binding protein)
- COL8A2 (collagen type VIII alpha 2 chain)
- EXPH5 (exophilin 5)
- CDC14A (cell division cycle 14A)

Decreased expression (99):
- ACTR3B (actin related protein 3B)
- ACVR2A (activin A receptor type 2A)
- AKR1C2 (aldo-keto reductase family 1 member C2)
- ALDOC (aldolase, fructose-bisphosphate C)
- ALKBH4 (alkB homolog 4, lysine demethylase)
- ASPHD1 (aspartate beta-hydroxylase domain containing 1)
- ATF3 (activating transcription factor 3)
- ATP8B2 (ATPase phospholipid transporting 8B2)
- BAGE (B melanoma antigen)
- BCAS1 (brain enriched myelin associated protein 1)
- BCL9 (BCL9 transcription coactivator)
- BPGM (bisphosphoglycerate mutase)
- C5 (complement C5)
- CBX8 (chromobox 8)
- CD82 (CD82 molecule)
- CDK3 (cyclin dependent kinase 3)
- CENPQ (centromere protein Q)
- CFD (complement factor D)
- CGREF1 (cell growth regulator with EF-hand domain 1)
- CHKB (choline kinase beta)
- CHST12 (carbohydrate sulfotransferase 12)
- CHST8 (carbohydrate sulfotransferase 8)
- CLK1 (CDC like kinase 1)
- CPTP (ceramide-1-phosphate transfer protein)
- DCAF13 (DDB1 and CUL4 associated factor 13)
- DLEU2 (deleted in lymphocytic leukemia 2)
- DNMT3A (DNA methyltransferase 3 alpha)
- DVL1 (dishevelled segment polarity protein 1)
- EVPL (envoplakin)
- FBXO46 (F-box protein 46)
- FHIP2B (FHF complex subunit HOOK interacting protein 2B)
- FKBP10 (FKBP prolyl isomerase 10)
- FKBPL (FKBP prolyl isomerase like)
- GNAZ (G protein subunit alpha z)
- GPR19 (G protein-coupled receptor 19)
- GPR27 (G protein-coupled receptor 27)
- GRB7 (growth factor receptor bound protein 7)
- H4C6 (H4 clustered histone 6)
- HDAC11 (histone deacetylase 11)
- HDAC4 (histone deacetylase 4)
- HEY2 (hes related family bHLH transcription factor with YRPW motif 2)
- HLA-J (major histocompatibility complex, class I, J (pseudogene))
- HMGCL (3-hydroxy-3-methylglutaryl-CoA lyase)
- HPS6 (HPS6 biogenesis of lysosomal organelles complex 2 subunit 3)
- IFT70A (intraflagellar transport 70A)
- IL10RB (interleukin 10 receptor subunit beta)
- IL4R (interleukin 4 receptor)
- IRF6 (interferon regulatory factor 6)
- IRF7 (interferon regulatory factor 7)
- KCNF1 (potassium voltage-gated channel modifier subfamily F member 1)
- LAMA3 (laminin subunit alpha 3)
- LGALS3BP (galectin 3 binding protein)
- LIG4 (DNA ligase 4)
- LINC00115 (long independently transcribed non-coding RNA 115)
- LRIG1 (leucine rich repeats and immunoglobulin like domains 1)
- LRRC49 (leucine rich repeat containing 49)
- MEIS2 (Meis homeobox 2)
- MMP9 (matrix metallopeptidase 9)
- MYO9A (myosin IXA)
- NAT9 (N-acetyltransferase 9)
- NDE1 (nudE neurodevelopment protein 1)
- NDUFAF7 (NADH:ubiquinone oxidoreductase complex assembly factor 7)
- NT5C (5', 3'-nucleotidase, cytosolic)
- NUBPL (NUBP iron-sulfur cluster assembly factor, mitochondrial)
- PCSK7 (proprotein convertase subtilisin/kexin type 7)
- PGR (progesterone receptor)
- PODXL (podocalyxin like)
- PPP4R3B (protein phosphatase 4 regulatory subunit 3B)
- PROS1 (protein S)
- RAB4B (RAB4B, member RAS oncogene family)
- RFTN1 (raftlin, lipid raft linker 1)
- RNASEL (ribonuclease L)
- SIK1 (salt inducible kinase 1)
- SLC25A40 (solute carrier family 25 member 40)
- SLCO4A1 (solute carrier organic anion transporter family member 4A1)
- SMARCAL1 (SNF2 related chromatin remodeling annealing helicase 1)
- ST3GAL5 (ST3 beta-galactoside alpha-2,3-sialyltransferase 5)
- STBD1 (starch binding domain 1)
- SUSD4 (sushi domain containing 4)
- TAB1 (TGF-beta activated kinase 1 (MAP3K7) binding protein 1)
- TAF15 (TATA-box binding protein associated factor 15)
- TAP1 (transporter 1, ATP binding cassette subfamily B member)
- THG1L (tRNA-histidine guanylyltransferase 1 like)
- TIMM22 (translocase of inner mitochondrial membrane 22)
- TLE5 (TLE family member 5, transcriptional modulator)
- TRAPPC14 (trafficking protein particle complex subunit 14)
- ULBP2 (UL16 binding protein 2)
- USB1 (U6 snRNA biogenesis phosphodiesterase 1)
- WDR62 (WD repeat domain 62)
- XYLT2 (xylosyltransferase 2)
- ZNF16 (zinc finger protein 16)
- ZNF276 (zinc finger protein 276)
- ZNF324 (zinc finger protein 324)
- ZNF516 (zinc finger protein 516)
- ZNF574 (zinc finger protein 574)
- ZNF586 (zinc finger protein 586)
- ZNF668 (zinc finger protein 668)
- ZNF813 (zinc finger protein 813)
- ZNHIT2 (zinc finger HIT-type containing 2)

Gene set: trapidil-7475
